# Omeprazole-30 mg/kg in Corn Oil-Rat-Liver-5d

Organism: Rattus norvegicus
Source: Enrichr library DrugMatrix
Set type: genes differentially expressed in rat or human cells and tissues after a compound
Resource: https://ntp.niehs.nih.gov/drugmatrix/

Up-regulated or higher (316):
Aadac, Aadat, Aasdhppt, Abhd14b, Acaa2, Acat1, Acsm2, Adhfe1, Adtrp, Agt, Aif1, Ak4, Akr1d1, Akr7a3, Aldh6a1, Amfr, Ang, Ankrd13c, Apcs, Apoa1, Apoc1, Araf, Arf4, Arl8b, As3mt,
Asns, Atp5f1a, Atp5f1c, Atp5mc1, Atp5mf, Atp5pb, Bach1, Bcap31, Btf3, Bzw1, C1qbp, C1qc, C1s, C2, C3, C4bpb, C5l1, Cars1, Cavin3, Cbs, Ccl6, Ccs, Ccz1, Cd74, Cdc50a,
Cdo1, Cdv3l1, Cela1, Ces1c, Ces1e, Chpt1, Churc1, Clcn1, Clpx, Cmbl, Cops9, Cox7b, Cpne3, Cpt1a, Creg1, Crot, Cstb, Cyb5a, Cyp1a2, Cyp2e1, Cyp3a23-3a1, Dcn, Decr1, Degs1, Dio1,
Dnajb9, Dram2, Echs1, Eef1b2, Eif2s2, Eif3h, Eln, Emc3, Enpp2, Ephx1, Etfb, Fabp1, Fabp7, Fam162a, Farsb, Fbp1, Fbxo9, Fcf1, Fetub, Fgb, Fkbp11, Fmo1, Fmo3, Furin, Gabarap,
Gars1, Gc, Gch1, Gchfr, Glod4, Glyatl2, Gnpnat1, Grhpr, Grpel1, Gsta2, Gstm1, Gsta3, Gtf2h5, Hacl1, Hadh, Hao2, Hcfc1r1, Hdip1, Herpud1, Hibadh, Higd2a, Hmgn1, Hprt1, Hsbp1, Hsd17b2, HSD3B,
Hsd3b7, Il6st, Immt, Itih3, Kcnt1, Kdelr1, Klf9, Klkb1, Kmt2b, Lamtor2, Lars1, Lcat, Ldhal1, Lgals8, LOC100910973, LOC685548, Lrpprc, Luc7l2, Man1a1, Manf, Map2k5, Marchf6, Mat1a, Mbl1, Mgp,
Mgst1, Micos10, Mif, Mpc1, Mrfap1, Mrpl11, Mrpl27, Mrpl30, Mrpl41, Mrpl42, Mrpl43, Mrpl53, Mrps18b, Mrps30, Msrb1, Mtch2, Mtss1, Myadm, Ndufb11, Ndufb5, Ndufb7, Ndufs2, Net1, Nipsnap3a, Nlgn2,
Nme2, Nob1, Npm1, Nptxr, Nqo1, Nrbp2, Nudt4, Nupr1, Os9, Pabir1, Pacc1, Park7, Pcbp1, Pdcd6, Pecr, Perp, Pfkfb1, Pgcka1, Pgrmc1, Pigr, Pigu, Plac8, Plau, Plbd1, Plbd2,
Plg, Popdc2, Ppp2r1b, Prdx1, Prelid1, Proc, Psat1, Psma6, Psmb10, Psmb2, Psmb9, Psmd6, Psme2, Psph, Pxmp2, Rab5if, Rab6a, Rad23b, Ran, Rapgef4, Rarres2, Rbbp7, Rcl1, Reep6, Retsat,
RGD1309362, RGD1563521, Rida, Rnaset2, Rnf130, Rpl10, Rpl12, Rpl18, Rpl23, Rpl29, Rpl32, Rpl6, Rps10, Rps11, Rps17, Rps19, Rps20, Rps3a, Rps8, Rrbp1, Rsl1d1, RT1-Da, S100b, Sdf4, Sec11a,
Sec11c, Selenof, Selenoh, Selenow, Sephs2, Serpina3n, Serpina7, Serpind1, Sert1, Shfl, Slc10a1, Slc22a1, Slc25a30, Slc38a4, Slc3a2, Slc40a1, Smad5, Smim14, Smim26, Smpd1, Sod1, Son, Sorbs1, Sparc, Spp2,
Srm, Stap2, Stard10, Stat3, Stmp1, Stt3b, Sult1b1, SULT1C1, Sult1e1, Tars1, Tfrc, Tgoln2, Thada, Timm8a1, Tm4sf4, Tmem135, Tmem147, Tmem150a, Tmem205, Tmem248, Tns1, Tpt1, Txn1, Txnip, Ugp2,
Ugt2b15, Uqcrh, Urah, Vdac2, Vdac3, Vkorc1, Vps29, Vtn, Wbp1l, Wsb2, Xylb, Yars1, Zc3h15-ps3, Zfand6, Zfp598

Down-regulated or lower (284):
Abcb11, Abcb6, Abcc2, Abcc6, Abi1, Acaa1b, Acadl, Acadm, Acads, Acadvl, Acly, Acox1, Acox2, Acp2, Acsl1, Actl6a, Acy1, Adh1c, Adipor2, Ahcy, Akr1c14, Alad, Alas2, Alb, Alcam,
Aldh3a2, Anapc2, Apoa2, Apoa5, Apoe, Arap1, Arf5, Asic3, Aspg, Tat, Atf3, Atp1b1, Atp5mc2, Atp5mc3, Azgp1, Baat, Babam2, Banf1, Bkgd, Bola1, Bsg, Btg2, C18h18orf32, C4bpa, C9,
Ca3, Canx, Cd302, Cd36, Cd63, Cdipt, Cfi, Cisd3, Clec4f, Clk4, Clns1a, Comt, Cops4, Cp, Cpn1, Crem, Csad, Csrp1, Cth, Cxcl12, Cycs, Cyp2c11, Cyp2c22, Cyp2c6, Cyp2f4,
Cyp3a18, Cyp4f6, Cyp7a1, Dcxr, Ddc, Depp1, Dhrs1, Diaph1, Dmac1, Dnajc15, Dnase1l3, Uox, Dnpep, Dpyd, Dpys, Dusp3, Ebp, Ehhadh, Eif5, Emc10, Ephx2, Ethe1, Faap24, Fads1, Fads2,
Fasn, Fbxo7, Fbxw5, Fdft1, Ftcd, G0s2, G6pc1, Gbe1, Gck, Ghdc, Glod5, Glul, Gnmt, Gstt3, Gusb, H1f0, Haao, Hacd2, Hal, Hmga2, Hmgcr, Hp, Hpn, Hrg, Hsd17b10,
Hsd17b6, Hspa5, Hspa8, Hspb8, Ibsp, Id2, Ier2, Insig2, Ip6k1, Jtb, Jun, Katnbl1, Kcna2, Khk, Pnp, Lamtor1, Ldha, LOC120101643, Lrpap1, Maob, Mdh2, Me1, Mgmt, Mlycd, Mogs,
Mrpl15, Mrpl28, Mrps23, Mrps33, Mrps5, Msmo1, Mtarc1, Mtarc2, Mvd, Mvk, Myd88, Napa, Ndufs7, Nedd8, Nfe2l2, Notch2, Npc2, Nr1h3, Nrep, Nsdhl, Orm1, P4hb, Pah, Pccb, Pck1,
Pdia3, Pdia4, Pdia5, Pemt, Pgap6, Pgk1, Phb2, Phlda3, Pitpnb, Pklr, Plaat3, Pld2, Plpp3, Pmvk, Pnrc1, Pon1, Ppa1, Ppp1r3c, Prg2, Prlr, Prodh2, Prph, Psma2, Psma5, Psmb3,
Psmb7, Psmc2, Psmd2, Pts, Pttg1ip, Puf60, Pyroxd2, Rab17, Rack1, Rbm8a, Rbp1, RGD1561181, RGD1565157, Rmnd5a, Rnf7, Rnpep, Rpl39, Rpp14, Rps15, Rps6, Rpsa, Rrp7a, S100a9, Samm50, Scarb1,
Sdhd, Sds, Secisbp2l, Selenbp1, Selenop, Serf2, Serp1, Serpina10, Serpina11, Serpina3m, Serpini2, Shmt2, Sigmar1, Slc22a7, Slc25a25, Slc37a4, Slc38a2, Slc39a8, Slco2b1, Slpi, Smco4, Snrnp25, Snw1, Srd5a1, Srsf11,
Srsf5, Stac3, Suclg1, Sult1a1, Swi5, Tbca, Tent2, Tln2, Tm9sf2, Tmed9, Tmem14c, Tmem176a, Tmem254, Tmem256, Tmem97, Tmpo, Tnf, Tprg1l, Tsc22d1, Tsku, Tspan12, Tst, Tubb4b, Ube2b, UGT1A6,
Urod, Use1, Uso1, Usp3, Vps51, Wfdc2, Xpo7, Zfp36, Zfp36l1
